# Ranolazine_SNU-423

Organism: Homo sapiens
Source: Harmonizome dataset Tahoe Therapeutics Tahoe 100M Perturbation Atlas
Set type: drug perturbation
Association: gene-drug perturbation associations by differential expression of gene following drug perturbation
Measurement: gene expression by RNA-seq

Ranolazine perturbation in SNU-423 cell line (Tahoe Therapeutics)

Increased expression (100):
- NAMPT (nicotinamide phosphoribosyltransferase)
- PDE10A (phosphodiesterase 10A)
- FNDC3B (fibronectin type III domain containing 3B)
- TRIO (trio Rho guanine nucleotide exchange factor)
- ELL2 (elongation factor for RNA polymerase II 2)
- GBE1 (1,4-alpha-glucan branching enzyme 1)
- KYNU (kynureninase)
- RPS6 (ribosomal protein S6)
- HIF1A (hypoxia inducible factor 1 subunit alpha)
- JMJD1C (jumonji domain containing 1C)
- AKAP12 (A-kinase anchoring protein 12)
- MT2A (metallothionein 2A)
- PHLDB2 (pleckstrin homology like domain family B member 2)
- ATP13A3 (ATPase 13A3)
- ATP2B1 (ATPase plasma membrane Ca2+ transporting 1)
- TANC2 (tetratricopeptide repeat, ankyrin repeat and coiled-coil containing 2)
- EIF1 (eukaryotic translation initiation factor 1)
- CADM1 (cell adhesion molecule 1)
- NAP1L1 (nucleosome assembly protein 1 like 1)
- HELZ (helicase with zinc finger)
- ADM (adrenomedullin)
- RPL35A (ribosomal protein L35a)
- SNX9 (sorting nexin 9)
- RPL37A (ribosomal protein L37a)
- WTAP (WT1 associated protein)
- TFPI (tissue factor pathway inhibitor)
- AGAP1 (ArfGAP with GTPase domain, ankyrin repeat and PH domain 1)
- PAPPA (pappalysin 1)
- IGF2BP2 (insulin like growth factor 2 mRNA binding protein 2)
- RPL9 (ribosomal protein L9)
- UGCG (UDP-glucose ceramide glucosyltransferase)
- PTBP3 (polypyrimidine tract binding protein 3)
- SPAG9 (sperm associated antigen 9)
- RBPJ (recombination signal binding protein for immunoglobulin kappa J region)
- LRRFIP1 (LRR binding FLII interacting protein 1)
- GRIN2A (glutamate ionotropic receptor NMDA type subunit 2A)
- FMNL2 (formin like 2)
- FOXO3 (forkhead box O3)
- ESYT2 (extended synaptotagmin 2)
- MARCKS (myristoylated alanine rich protein kinase C substrate)
- GLIS3 (GLIS family zinc finger 3)
- ITCH (itchy E3 ubiquitin protein ligase)
- FRMD4A (FERM domain containing 4A)
- FHIP1A (FHF complex subunit HOOK interacting protein 1A)
- PUM2 (pumilio RNA binding family member 2)
- AGTPBP1 (ATP/GTP binding carboxypeptidase 1)
- RBMS3 (RNA binding motif single stranded interacting protein 3)
- DCBLD2 (discoidin, CUB and LCCL domain containing 2)
- SDK1 (sidekick cell adhesion molecule 1)
- MAPK8 (mitogen-activated protein kinase 8)
- AKT3 (AKT serine/threonine kinase 3)
- RB1CC1 (RB1 inducible coiled-coil 1)
- MMP12 (matrix metallopeptidase 12)
- SNX14 (sorting nexin 14)
- RPL35 (ribosomal protein L35)
- USP9X (ubiquitin specific peptidase 9 X-linked)
- PIK3C2A (phosphatidylinositol-4-phosphate 3-kinase catalytic subunit type 2 alpha)
- RPL19 (ribosomal protein L19)
- B4GALT1 (beta-1,4-galactosyltransferase 1)
- RPS21 (ribosomal protein S21)
- RPL11 (ribosomal protein L11)
- IQCJ-SCHIP1 (IQCJ-SCHIP1 readthrough)
- GNA13 (G protein subunit alpha 13)
- CPEB4 (cytoplasmic polyadenylation element binding protein 4)
- TOP1 (DNA topoisomerase I)
- PPARD (peroxisome proliferator activated receptor delta)
- DUSP5 (dual specificity phosphatase 5)
- OGA (O-GlcNAcase)
- ARID5B (AT-rich interaction domain 5B)
- PGK1 (phosphoglycerate kinase 1)
- AFDN (afadin, adherens junction formation factor)
- PHIP (PHIP subunit of CUL4-Ring ligase complex)
- SMURF2 (SMAD specific E3 ubiquitin protein ligase 2)
- KLHL24 (kelch like family member 24)
- IL1RAP (interleukin 1 receptor accessory protein)
- WSB1 (WD repeat and SOCS box containing 1)
- ANKRD28 (ankyrin repeat domain 28)
- STAT3 (signal transducer and activator of transcription 3)
- ACO1 (aconitase 1)
- SETD5 (SET domain containing 5)
- ABTB3 (ankyrin repeat and BTB domain containing 3)
- CAB39 (calcium binding protein 39)
- KLF6 (KLF transcription factor 6)
- IRAK2 (interleukin 1 receptor associated kinase 2)
- NGLY1 (N-glycanase 1)
- FNIP1 (folliculin interacting protein 1)
- AFF3 (ALF transcription elongation factor 3)
- FBXL20 (F-box and leucine rich repeat protein 20)
- RPS14 (ribosomal protein S14)
- TPT1 (tumor protein, translationally-controlled 1)
- DENND5A (DENN domain containing 5A)
- PCBP3 (poly(rC) binding protein 3)
- MMAB (metabolism of cobalamin associated B)
- MARCHF6 (membrane associated ring-CH-type finger 6)
- RNF24 (ring finger protein 24)
- RASA2 (RAS p21 protein activator 2)
- RPS13 (ribosomal protein S13)
- TNPO1 (transportin 1)
- ZNRF1 (zinc and ring finger 1)
- NEK7 (NIMA related kinase 7)

Decreased expression (100):
- FN1 (fibronectin 1)
- HSP90AB1 (heat shock protein 90 alpha family class B member 1)
- EEF2 (eukaryotic translation elongation factor 2)
- GAPDH (glyceraldehyde-3-phosphate dehydrogenase)
- FTH1 (ferritin heavy chain 1)
- EGR1 (early growth response 1)
- SOD2 (superoxide dismutase 2)
- HSP90B1 (heat shock protein 90 beta family member 1)
- ENO1 (enolase 1)
- CALR (calreticulin)
- AHNAK (AHNAK nucleoprotein)
- VEGFA (vascular endothelial growth factor A)
- MYH9 (myosin heavy chain 9)
- TXNIP (thioredoxin interacting protein)
- LDHA (lactate dehydrogenase A)
- IFIT3 (interferon induced protein with tetratricopeptide repeats 3)
- NDRG1 (N-myc downstream regulated 1)
- SFTPA2 (surfactant protein A2)
- YBX1 (Y-box binding protein 1)
- TAPBP (TAP binding protein)
- ICAM1 (intercellular adhesion molecule 1)
- MSN (moesin)
- SQSTM1 (sequestosome 1)
- JUN (Jun proto-oncogene, AP-1 transcription factor subunit)
- FLNA (filamin A)
- CANX (calnexin)
- VMP1 (vacuole membrane protein 1)
- VIM (vimentin)
- UBC (ubiquitin C)
- ITGB1 (integrin subunit beta 1)
- APLP2 (amyloid beta precursor like protein 2)
- CSDE1 (cold shock domain containing E1)
- CD44 (CD44 molecule (IN blood group))
- TIMP2 (TIMP metallopeptidase inhibitor 2)
- IFIT2 (interferon induced protein with tetratricopeptide repeats 2)
- ASPH (aspartate beta-hydroxylase)
- VCL (vinculin)
- THBS1 (thrombospondin 1)
- HSPA5 (heat shock protein family A (Hsp70) member 5)
- COL6A3 (collagen type VI alpha 3 chain)
- CITED2 (Cbp/p300 interacting transactivator with ED-rich tail 2)
- MAP1B (microtubule associated protein 1B)
- CTSD (cathepsin D)
- PABPC1 (poly(A) binding protein cytoplasmic 1)
- RPS2 (ribosomal protein S2)
- SCD (stearoyl-CoA desaturase)
- C3 (complement C3)
- PARP14 (poly(ADP-ribose) polymerase family member 14)
- TPM4 (tropomyosin 4)
- OPTN (optineurin)
- EIF4A1 (eukaryotic translation initiation factor 4A1)
- P4HA1 (prolyl 4-hydroxylase subunit alpha 1)
- COL1A2 (collagen type I alpha 2 chain)
- P4HB (prolyl 4-hydroxylase subunit beta)
- SERPINE1 (serpin family E member 1)
- FTL (ferritin light chain)
- TXNRD1 (thioredoxin reductase 1)
- LAMP2 (lysosome associated membrane protein 2)
- EIF3A (eukaryotic translation initiation factor 3 subunit A)
- EIF2AK2 (eukaryotic translation initiation factor 2 alpha kinase 2)
- HDLBP (high density lipoprotein binding protein)
- NFKBIZ (NFKB inhibitor zeta)
- POTEF (POTE ankyrin domain family member F)
- NONO (non-POU domain containing octamer binding)
- CTSA (cathepsin A)
- HSP90AA1 (heat shock protein 90 alpha family class A member 1)
- ANKHD1 (ankyrin repeat and KH domain containing 1)
- ARF4 (ARF GTPase 4)
- MACF1 (microtubule actin crosslinking factor 1)
- ANXA2 (annexin A2)
- VCAN (versican)
- TPM1 (tropomyosin 1)
- MX1 (MX dynamin like GTPase 1)
- NCOA7 (nuclear receptor coactivator 7)
- STAT1 (signal transducer and activator of transcription 1)
- EDIL3 (EGF like and discoidin domains 3)
- MCL1 (MCL1 apoptosis regulator, BCL2 family member)
- EEF1G (eukaryotic translation elongation factor 1 gamma)
- HLA-E (major histocompatibility complex, class I, E)
- RNF213 (ring finger protein 213)
- PKM (pyruvate kinase M1/2)
- CLIC4 (CLIC family member 4)
- TFG (trafficking from ER to golgi regulator)
- PDIA6 (protein disulfide isomerase family A member 6)
- POLR2A (RNA polymerase II subunit A)
- SPARC (secreted protein acidic and cysteine rich)
- ATRX (ATRX chromatin remodeler)
- LOC102724023 (glutamine amidotransferase class 1 domain containing 3B)
- APP (amyloid beta precursor protein)
- BSG (basigin (Ok blood group))
- ABL2 (ABL proto-oncogene 2, non-receptor tyrosine kinase)
- MAML2 (mastermind like transcriptional coactivator 2)
- LGALS3BP (galectin 3 binding protein)
- COL4A2 (collagen type IV alpha 2 chain)
- PDE4D (phosphodiesterase 4D)
- GLIPR1 (GLI pathogenesis related 1)
- TMCC1 (transmembrane and coiled-coil domain family 1)
- WASF2 (WASP family member 2)
- VDAC1 (voltage dependent anion channel 1)
- HNRNPA1 (heterogeneous nuclear ribonucleoprotein A1)
